# Arsenic-Trioxide

Organism: Homo sapiens
Source: Enrichr library LINCS L1000 Chem Pert Consensus Sigs
Set type: genes differentially expressed after treatment with a drug or compound
Resource: https://maayanlab.cloud/sigcom-lincs/#/Download

Up-regulated or higher (240):
AACS, ABHD3, ABHD4, ACAT2, ACTA1, ACTC1, ADAM19, ADH5, ADRA2A, AHSA1, AKR1B10, AKR1C1, AKR1C2, AKR1C3, ALAS1, ALDH3A1, AMIGO2, ASNS, ATF3, BAG3, BASP1, BIRC5, BMP4, BUB1, CACYBP,
CBR3, CBS, CD200, CD27, CDA, CDH2, CDKN3, CDSN, CEACAM5, CEACAM6, CEACAM7, CEMIP, CENPE, CENPU, CEP55, CHAC1, CHORDC1, CITED2, CKS2, CLCA1, CLTB, COL2A1, COX7B, CRCT1, CSRP2,
CST6, CTH, CXCL12, CYP11A1, DCLK1, DEFB4A, DHCR24, DHCR7, DLGAP5, DNAJA1, DNAJB1, DNAJB4, DNAJB6, DOK5, DSG3, DUSP2, EAF2, EBP, ECT2, EFHD1, EGLN3, EGR3, EIF1AY, EIF2S2, ELOVL6,
EPHB2, EPS8L1, EZH2, EZR, FABP1, FGF13, FGFBP1, FLG, FOS, FOSB, FSD1, G6PD, GADD45B, GADD45G, GCLM, GGH, GJA1, GNAS, GPER1, GPX2, GULP1, HAL, HECA, HMGCS1, HMMR,
HMOX1, HPGD, HPSE, HSD3B2, HSPA1A, HSPA2, HSPA6, HSPA8, HSPB8, HSPE1, HSPH1, HTATIP2, IDI1, IER5, IFRD1, IKBKE, IKZF1, IL18, INHBE, IVL, JCHAIN, KDM5D, KIF11, KIF20A, KLF2,
KLF4, KRT2, KRT20, KRT6A, KRT6B, LBH, LIMCH1, LSS, LYPD3, MAFB, MALL, MAMLD1, ME1, MEF2C, MICB, MKNK2, MLLT11, MMADHC, MMP1, MOB4, MOSPD1, NCAPH, NDC80, NMU, NPTX2,
NQO1, NR4A1, NR4A2, NT5DC2, NXT2, OSER1, PDGFRA, PFDN4, PLA2G2A, POPDC3, POU2AF1, PPARG, PPP1R15A, PRIM1, PRKCD, PRKCH, PSAT1, PSMA2, PSMD14, PTGS2, PTK6, PTTG1, RAD23B, RAD51AP1, RAD9A,
RANBP9, REEP5, RHCG, RIMS3, RND3, RPS4Y1, RTN2, S100A2, S100A7, S100A8, S100A9, S100P, SATB2, SCD, SCNN1A, SDC1, SERPINB3, SERPINB4, SERPINB5, SERPINB9, SFN, SLC38A1, SLC7A5, SLCO1B3, SMAP1,
SOX11, SPAG5, SPC25, SPINK4, SPINK5, SPRR2B, SRD5A1, ST3GAL5, STAR, STK24, SYNM, TAC1, TGFBI, TLE4, TLR4, TMSB15A, TNNT1, TPRKB, TPX2, TRIM29, TSC22D2, TSPAN7, TTK, TUBA4A, TUBB2A,
TUFT1, TXNDC9, TXNRD1, UBE2S, UBE4B, UCHL1, UCHL3, UCP2, UFD1, UGDH, VAMP8, VLDLR, ZFP36, ZG16, ZHX2

Down-regulated or lower (248):
A2M, ACTA2, ADO, AFF1, AGT, AHR, AKAP1, ANGPT1, ANO1, ANPEP, ANXA4, APMAP, AREG, ARHGAP22, ARL4C, ASRGL1, ATP5MC2, ATXN7L3B, B4GAT1, B9D1, BBX, BCL2L1, BEX3, BHLHE40, BIRC3,
BMP2, BOLA1, BTBD3, C3, CA9, CADM1, CBY1, CCDC86, CCL2, CCL20, CD93, CD99, CEBPD, CFI, CHI3L1, CHST2, CIB1, CLDN5, CLEC4A, CNPY2, COL4A1, COL4A2, COQ8A, CRTC3, CTBS,
CTSB, CTSO, CX3CL1, CXCL1, CXCL11, CXCL2, CXCL3, CYBA, CYP1B1, DAPK1, DEGS1, DEPP1, DLC1, DNALI1, DNPH1, DPM3, DPYD, DUSP6, DYRK3, E2F2, EDN1, EDNRA, EFEMP2, EFNA1, ENO2,
ENPP2, ETS2, F2RL1, FAM107A, FAS, FLRT3, FTO, FXYD2, GAA, GABRP, GALNT11, GBP1, GLG1, GLUL, GNPTAB, GPM6B, GRAMD1C, GSDME, GSTK1, GSTM3, GSTP1, GUCY1A1, GUCY1B1, H6PD, HGSNAT,
HMGA2, HOXA5, HOXB2, HOXB6, HP, ICAM1, ICAM2, IER3, IFI44, IFI44L, IFI6, IFITM1, IFITM2, IFITM3, IGFBP3, IGLL1, IL1RAP, ISG15, IVNS1ABP, KANK1, KCNJ15, KCNJ16, KLF9, KLHL9, KYNU,
LAMA4, LEPROT, LGALS2, LGALS3BP, LPAR6, LRIG1, LTBP1, LTF, MAN1A2, MARCKSL1, MCTP1, MDK, MEIS1, MGP, MME, MMP7, MOGS, MRPL57, MSRB2, MTR, MX1, MYC, MYH10, MYRF, NFAT5,
NFKBIA, NNMT, NPEPL1, NT5E, P4HTM, PCSK1N, PDGFD, PDIA5, PDZK1, PEG3, PEX11A, PIK3R1, PIP4K2B, PLLP, PLOD2, PLPP3, PLSCR4, PLXNB2, POGK, POLR1C, PON2, POSTN, PPBP, PPIC, PRAF2,
PRCP, PRDX4, PRPF4, PRSS21, PTTG1IP, PTX3, QDPR, RAB11FIP2, RAD51C, RARRES1, RGS5, RLN2, RNASET2, RNF128, SALL1, SAV1, SCG2, SCGB2A1, SELENOP, SERPINA1, SESN1, SGCB, SIRT3, SLC11A2, SLC1A1,
SLC26A2, SLC39A8, SLC4A4, SMAD1, SNAP25, SOCS2, SOD2, SOX4, SOX9, SPARC, SPATA20, SPOCK2, SPRY1, STEAP1, STON1, TBX2, TCEA2, TCTN1, TENT5A, TFPI, TGFBR3, TGM2, TIMP1, TM2D3, TM7SF3,
TMC5, TMEM231, TMEM258, TMPRSS3, TMT1A, TNFAIP3, TNFAIP6, TNFSF13, TNFSF4, TNIP1, TRAPPC6A, TXNIP, VCAM1, VEGFA, VKORC1, VNN1, VPS13C, WDR3, WSB1, ZBED1, ZFP36L2, ZMAT3, ZNF12
